LJP005 HCC515 24H-radicicol-10
Homo sapiens, Enrichr library LINCS L1000 Chem Pert

Set type: genes differentially expressed after treatment with a drug or compound
Resource: https://clue.io/

Up-regulated or higher (101):
ABHD4, AKR1B10, AKR1C1, AKR1C2, AKR1C3, ARG2, ASNS, ATF4, AVPI1, BAG2, BAG3, BRD2, CAPN6, CBR3, CES1, CHI3L2, COL2A1, CRELD2, CRYAB, CTSL, CYP4F11, DNAJB1, DNAJB2, ECPAS, ELF5,
EPHX1, FAM117A, FOXC1, FTH1, GABARAPL1, GAREM1, GCLM, GPM6B, GPX3, HMOX1, HSP90B1, HSPA1A, HSPA4L, HSPA5, HSPB8, HSPH1, HYOU1, IDS, IL6R, KEAP1, LAMP1, LAMP2, MAPKAPK2, ME1, MIR22HG,
MLLT11, MMP3, MYO10, NEU1, NIBAN1, NQO1, NUDT9, ODC1, P4HA2, PCDH17, PCDH9, PCGF1, PDIA3, PDLIM5, PIK3R3, PIR, PRDX1, PROM1, PTHLH, RAP1GAP, RGCC, RYBP, S100P, SAT1, SEC31A,
SECISBP2L, SERTAD2, SGCB, SLC11A2, SLC7A7, SLIT2, SOD1, SPP1, SPR, SQSTM1, ST13, STK26, SULT1A1, TAC1, TACC2, TENT5A, THBS4, TUBB2A, UCHL1, UGDH, USP14, USP47, VAV3, WWP1, XIST,
YPEL5

Down-regulated or lower (154):
IGFBP7, LRRC17, IFITM2, KRT7, IGFBP3, CDKN2C, ABCA8, TSEN2, IRS1, RFTN1, PRIM1, PAQR4, SAMSN1, TRMT5, KIF20A, HLTF, CDT1, MYLK, SLC4A4, KNTC1, CP, HEG1, SPRY2, MUC16, AMIGO2,
DKK3, COL3A1, CDKN1A, SFRP1, CHEK2, GINS1, MCM5, FLG, COL4A1, MGAT2, RAB31, PPA1, MMD, PXMP2, MYC, SCCPDH, KCTD12, MCM3, PUS7, GJA1, JUN, CDC7, SRSF6, CD200, GINS2,
MEIS1, PLAT, INAVA, DUSP10, IFITM3, EIF5A, CAPN1, MARCKSL1, ENPP2, CD36, SCGB2A1, IL1RAP, IFI16, CEACAM5, AK4, ATAD2, CDH6, DTL, IER3, TFPI2, PNMA2, UBR7, CCL2, UNG, SERPINA1,
LXN, MTHFD1, MYBL2, PCLAF, SORL1, NREP, THBS2, TPSAB1, DHFR, DNAJA3, CFI, TCFL5, RRM2, RFC4, MCM7, TYMS, SLC37A4, CST6, MCM4, DEGS1, CDK2, TMEM109, PDGFRA, GNG11, LOC100505650,
MYRF, ID3, LUM, NR2F1, LMNB1, SPON1, CPB1, PCNA, TFDP1, CENPU, RARRES2, PFAS, AKAP12, CDCA4, IFITM1, GMNN, POLE2, CXCL12, SRSF7, VCAN, FEN1, RBP1, OPN3, DPYSL2, PTGIS,
GBP1, IMPDH2, ADAMTS1, CKLF, ASRGL1, ZFPM2, ATG3, ZWINT, ID2, MCM2, NNMT, SCD5, AXL, PTK2B, PSPH, DUSP6, TOP2A, MCM6, SPARC, TK1, RARRES1, C3, HELLS, SPDEF, LIF,
BHLHE40, PSMB9, MUC1, DNMT1
